Organism: Homo sapiens
Source: Enrichr library LINCS L1000 Chem Pert
Set type: genes differentially expressed after treatment with a drug or compound
Resource: https://clue.io/

Up-regulated or higher (55):
NR4A2 EPS8L2 CACTIN CLCN4 LIG3 RIPOR1 HUS1 NPRL3 ACOX3 SYNE2 APOE ACSBG1 DDX28 CYLD HTR3A GRIA3 ADRA1A CPA2 GNL3L CDC40 SLC1A4 NR3C1 HTR2C ABCA6 AP2S1
BNIP3 CLCN3 C2orf68 EFR3B ABCA5 LOC145678 MARS1 ADCY9 COX7C NR3C2 FBXO21 C2orf72 IL16 PTMA INPP5B PTPRC NPR1 BNIP3L UBE3C HUNK FGFR4 ATP6V0A1 LMO4 LGR4 C2CD2L
SH3BP5 NALF2 CDC42EP1 CPA1 ALX3

Down-regulated or lower (64):
HSPH1, ZC3H7B, COPS8, ICAM3, SRGN, CRB1, CEP57, SLC30A10, ANXA11, PPP1R14B, PLXNA1, CNTLN, RFX1, IL6ST, RNASEH2A, ERG, SIKE1, ASGR1, PLXDC1, CPS1, DMTF1, DDX19A, ELAVL1, TLCD3A, CAMSAP1,
PTK2B, IFI44L, CRYBB1, CSRP1, DDR2, RPL18, ATP6V1E1, STAT5B, SOX11, CLEC16A, GNG5, CDK10, GATA3, FMO2, ZNF586, DNAAF2, CNOT8, IGHM, CPS1-IT1, SNHG20, EIF5, SIRT3, ABR, CHIC2, ASCL1,
NMT1, CENPC, APEH, NUP93, GNAS, EML3, RFPL2, NRP2, ECEL1, MELK, KLHL21, INPP1, ZBTB3, PLXNB1

Set: CPC006 HEPG2 6H-ag14361-25.0
